# 2-AMINOFLUORENE

Organism: Homo sapiens
Source: Enrichr library LINCS L1000 Chem Pert Consensus Sigs
Set type: genes differentially expressed after treatment with a drug or compound
Resource: https://maayanlab.cloud/sigcom-lincs/#/Download

Up-regulated or higher (246):
A2M, ABCC4, ACBD3, ADO, AKT3, ALDH2, ANO1, ANXA3, APLP2, AREG, ARID4B, ARL14, ARPC1A, ATOX1, ATP6V1B2, BCL11B, BEX1, BEX4, BICD2, BMP2, BTBD2, CA2, CAB39, CALML3, CAMK2N1,
CAPG, CCK, CCL20, CD1D, CD36, CD44, CD52, CD55, CD59, CD93, CEP170, CH25H, CHST15, CLCA2, CLCN3, CLEC4A, CLINT1, CNIH3, COL4A2, COPS2, COPS7A, CPVL, CRCT1, CSF2RB, CSTB,
CTNNAL1, CTNND1, CTSE, CUX2, CXCL1, CXCL13, CXCL14, DAPK1, DEFB4A, DESI1, DNAJA3, DNASE1L1, DNM1L, DUSP4, DUSP6, DUSP7, E2F2, EGR2, EGR3, ELK3, EMP1, ENO2, EREG, ESM1, FABP4,
FADD, FAM120A, FBP1, FCGRT, FGFBP1, FHIT, FHOD3, FIS1, FOSL1, FXYD3, FZD6, GAL, GALNT14, GM2A, GNAQ, GPER1, GPR143, GRSF1, GSPT2, GSTA4, HECA, HMG20B, HMGA1, HMGA2, IARS2,
ID1, IER3, IFI16, IL13RA2, IL1A, IL1B, IL1R2, IL1RN, IL6ST, IMPA2, INHBA, ITGA4, ITGA6, ITGB2, IVL, IVNS1ABP, KCNJ15, KCTD12, KLF10, KPNA4, KRT1, KRT16, KRT6A, KRT6B, LAMA3,
LAMB3, LAMC2, LAMP3, LCN2, LDLR, LEF1, LOXL2, LPXN, LTA4H, LTBP1, LY96, LYPD1, LYPD3, MAFF, MAP4K4, MDFIC, ME2, MET, MFAP2, MFSD12, MICAL2, MMP9, MREG, MRPS2, MTMR11,
MYCN, NDN, NDUFV1, NET1, NETO2, NPAS2, NPEPL1, NPTX2, NR4A1, NRGN, NRIP1, NUMB, OSBPL3, PAEP, PAK1, PARD3, PEA15, PFKM, PI3, PLAC8, PLAT, PLAU, PLBD1, PLVAP, POLD4,
PPFIA1, PTHLH, PTX3, QPCT, RAB38, RAC2, RAD23B, RCOR1, RFK, RGS4, RHCG, RHOBTB1, S100A12, S100A7, S100P, SATB2, SCG5, SEC14L1, SELL, SEMA3C, SH2B3, SH3GLB2, SH3TC1, SHB, SHROOM2,
SHTN1, SLC25A14, SMAGP, SNAP25, SOX11, SPAG4, SPRR1A, SPRR1B, SPRR2B, SPRR3, SPRY4, SST, STEAP1B, SULT1C2, TBC1D4, TBC1D9, TDRD3, TFPI2, THBD, THEMIS2, TIMM13, TIMM9, TLR4, TM4SF1, TMEM176B,
TNFAIP1, TNFAIP3, TNIP1, TOX3, TRAPPC3, TRHDE, TRIB2, TRPV2, TSFM, TSPYL5, TUT7, TXNDC9, TYR, TYRP1, UBAC1, UCHL1, VCAM1, WIPI1, YME1L1, ZC3H12A, ZFP36L2

Down-regulated or lower (245):
CFI, TESC, NFATC3, FBXW12, FADS3, EIF2S3, CHPT1, ESR1, ABHD4, NOP56, HMGB2, PRSS21, DMBT1, ACTA2, VEGFA, KRT81, SLPI, CPS1, SRSF3, SCGB2A1, HAUS2, ATP1A2, SCRG1, SCRIB, TIMP4,
SDC3, VTCN1, TGFBR3, PCLAF, ATP8B1, AKR1C3, ELF3, DMD, NUTF2, USP18, SLC38A1, ASS1, KLRK1, GABRP, MATN2, MKNK2, HEG1, CXADR, GPM6A, FMO2, CASP2, HNRNPL, HNRNPH1, MXRA7, SERPING1,
PTPRCAP, INAVA, PMP22, C7, DES, ZNF160, ZNF395, IFNG, PCP4, STUB1, YWHAB, SELENBP1, FOLR1, MT1M, HS2ST1, PRKAG2, CCNB2, AKR1C1, RAN, EFNA1, PEG3, CHAC1, CTSW, AUTS2, SORBS1,
GTF2H3, AGTR1, MAN1C1, ZNF721, ZBTB16, COL3A1, OPHN1, RHOBTB3, NQO1, NPIPB3, KRT7, ACSL5, RNF125, NUPR1, EPHX1, SSR3, ACTA1, SIGLEC1, MT1X, CDC42SE1, NUP85, DLK1, KAZN, TUBB6, CNR1,
HSPB8, ADCY1, ZMYND8, CCL19, DKK1, EPB41L1, PTGDS, CRIP1, CFD, GRWD1, STT3A, SELENOP, TF, AKAP1, KRT8, CST3, GBP1, ZNF44, APOD, PDE4D, STC2, GPRC5B, OSR2, ATP2B1, CDKN2C,
CST7, TPD52L1, RARRES1, VSIG4, GZMA, IGFBP2, MAMLD1, EPS8L2, PRR15L, LMCD1, ASNS, TTN, ADH1B, PDE8B, PRR11, IL17RB, TYMS, TENT5A, ACTG2, SYBU, ZNF652, DCN, TRIM16, C3, ZNF611,
CYBB, SCAND1, LY6E, CRYAB, HOXC6, GMDS, IFITM3, PCNA, NKG7, C1S, ISG15, CCL4, TIMM22, NHERF1, CP, RELN, PRF1, PUF60, ADIRF, CDKN1C, LITAF, PLAAT3, PDIA4, PLEKHB1, CYP1A1,
ZNF512B, FGB, CAPN1, SLC27A2, TNNC1, ABAT, TMPRSS3, DCXR, PSMA7, ITM2A, LSM5, GZMH, RRAS2, ACKR3, GNLY, SAMD4A, LGALS3, BRD2, CXCL12, PIK3C2B, CLU, WT1, CYP2A6, MGP, NAT1,
TAGLN, CD14, NNMT, GSTA1, PLAAT4, SKAP1, BLNK, HACD2, TMBIM4, AK4, DIP2A, TNNC2, RAI2, TARP, AKR1C2, RBBP5, CCL5, CFB, MUC16, MKNK1, ERAP2, PIK3R1, IFI6, PLCB1, TGIF1,
EEF1A2, TSC22D3, CPE, STAR, SLN, AOPEP, PALMD, CYP4B1, GZMB, RAMP1, NFAT5, PWP1, CTH, ACAA1, SCGB1D2, AQP3, KRT19, BTG1, MT1F, IFITM2
